levallorphan-tartrate
Homo sapiens, Harmonizome dataset LINCS L1000 CMAP Chemical Perturbation Consensus Signatures

Set type: small molecule perturbation
Association: gene-small molecule associations by differential expression of gene following small molecule perturbation
Measurement: gene expression by L1000 assay

Increased expression (310):
WDR7, ATP2B3, GULP1, ICAM4, ERG, FMNL1, DCLRE1B, HAT1, GIPR, UTP20, TFEC, ENPP1, TNFSF4, LALBA, TRIM36, ENTPD5, NHEJ1, PEPD, CD320, RETREG1, HSD17B11, SPAM1, ERCC4, ARHGEF3, ETV1,
PIK3R4, MEGF9, CNNM2, SERPINB10, TFB1M, TBP, CEACAM4, MTHFD1, PPP1R11, MKKS, CCNE2, FSTL4, LGALS13, ZNF556, TAB2, MTUS2, GRN, SLC7A2, TSKS, CSN3, SF3B4, ZNF271P, PARM1, CPNE1, TCIM,
DAP, TBC1D22B, CSN2, CRYGB, PPP4R4, CLSTN2, SLC17A5, FSD1, FAM124B, CSN1S1, PIK3R2, GPR75, MTARC1, UCP1, CYP11B2, TGIF2, CDCA4, PTGER2, ITGAL, HSD17B14, SHROOM2, MYL10, PRKCH, ENTPD3, TARBP1,
GCNT1, YIPF2, TGM4, PCDHA9, ZSWIM1, TSPAN1, CRYAA, IRAK3, ABTB2, COA7, MERTK, ACAT2, HGF, LAIR1, GYG1, DNAJC4, ZXDC, MPST, CCT8L2, RPP38, PDK3, MFNG, MAST4, LSM14B, TSHZ2,
FBXL18, PSKH1, IBSP, KIF24, OGDH, KALRN, NRDE2, GNL3L, MON1B, FNDC3B, GPR15, UTRN, SULT1C2, RIPOR2, SERPINI1, STAP2, SNCA, SNHG32, GTPBP8, C2, RFX1, NUCB2, ENPP4, FGF23, SIX1,
SMURF2, ANKRD28, VANGL1, LINC00667, PIP5K1B, EHD3, FMO4, ACTR5, SPOCK1, PKM, SCAMP2, CUBN, GBX1, PDCD2, ZNF573, TYMS, RGS3, TNFRSF21, KLK3, PDE6A, CYCS, SLC26A2, RNF125, C6orf62, PDZK1,
GYPA, PRUNE1, EFNA1, TRIM68, LOX, TFF1, MICA, RRAGD, DUT, RNF122, SAA3P, SP140, PDZD7, MPHOSPH8, CALHM2, EXOSC1, CYBRD1, FASTKD5, PADI4, CYP2A13, CHSY1, ITGA2, MPIG6B, VRTN, CGREF1,
KHDRBS3, TRIM21, PLA2G2A, SPR, ARHGEF6, TSPO2, SFRP4, TAAR5, LDHC, SCTR, ARG2, RHCE, AMPD1, MTMR12, CLDN7, CHRNB4, SERPINA6, DOK3, FANCA, CCDC70, GPR137, DOC2B, DIRAS3, ADAMTS3, FRZB,
NKX3-1, HSP90AB1, MAVS, AP5S1, LILRB5, KCNS3, NAP1L4, KIF17, PRIM1, TTLL7, RNF167, OR10H2, PPP1R9A, OR3A1, MAP2K1, ICOS, NMRK1, TRPM8, FCGR1A, EGFL7, MAN1A1, ZXDB, YBX2, AMPD2, IQGAP2,
DDO, ZDHHC14, PCNA, TMBIM1, NCLN, MAGOH, LRP3, YWHAQ, XKR8, PIM2, OLFM1, FOCAD, GSS, PLCB2, SMPDL3B, SYNE3, SLC5A12, POLG2, SPHK2, LMTK1, BCL7A, RGS14, ALPL, NEB, ALDH6A1,
MCM3AP-AS1, BICDL1, EFNA4, ARID3B, CAPN3, SHC3, GPR45, ENTREP2, TMEM168, RAB29, MIR22HG, FAF1, MTSS1, PDK1, C1orf56, CEACAM21, CCT2, FAM222B, RNF114, CCT4, ELP1, S1PR4, NOL10, PCDHA6, DARS2,
QTRT1, PLA2G10, PRAMEF10, H1-6, GPA33, APBB2, MYH6, TAF6, CARTPT, SLF2, XPNPEP2, VLDLR, RHAG, RPS6KA2, WASHC4, TPBG, PRM2, PBXIP1, SRSF5, FAM13C, CCN2, FABP1, NCF4, LGALS3, GFRA1,
ZNF165, RAB22A, ATP5F1A, RPS6KA6, SLCO5A1, LHFPL2, CDV3, PDSS2, AKAP4, KLF11

Decreased expression (322):
TERT, SCEL, SPOP, COL4A6, DZIP1, P4HA2, PSORS1C2, TCFL5, BCL7B, TCL1B, NUP62CL, SYNM, JPT2, PSG2, ANXA10, HYAL4, NPRL2, USP7, RPS5, FAM149A, KMO, IDE, VASH1, POLR3K, KRTAP1-1,
LCE2B, EI24, HOXC4, BTNL2, DSP, ANXA13, UCHL3, NSUN5, MTMR1, SERPINB7, MS4A1, PSME3IP1, KDM3B, FXYD2, MTSS2, ADAMTS8, MRE11, POPDC2, HMGB1, DIPK1A, TRAPPC2, HTR1A, NT5C3A, SUCLA2, HLA-F-AS1,
HNRNPH3, ZNHIT1, USH1C, ADGRL1, TCL1A, NRXN2, TMX2, LIMS2, CST6, FRG1, RRN3, FGB, RAD51AP1, PHACTR1, TRAPPC11, NPR2, MED4, COPZ2, PDCD4, CDSN, RAMP3, FAM131B, RAB26, UBE2M, VWA1,
CDC16, FAM168A, CUL4B, TAF2, CRIPT, SPTLC2, OPN3, JCAD, TRPS1, IRAG2, RAB6A, CDH13, PCCA, KLK13, SAR1A, APBA2, TM4SF4, ELOB, ERCC5, LILRA4, KRT9, FUBP3, MDH2, NEUROD1, KHDRBS1,
RFC3, RPS19, SULF1, KPLCE, BLNK, DLX6, CEP57, DCUN1D2, NCOA3, SRC, QPCT, ADGRG6, IK, STEEP1, USP25, LSM8, SIRT3, TBL2, HOXA2, DDIT3, NOL8, DHX57, KAT7, ACKR2, SF3B4,
CCDC88A, TCF4, EXPH5, MYO16, OBI1, NAXD, MARCHF6, HOXB9, KCND2, ANO10, NAA16, BCL2L2, KIF11, GRSF1, PPP1R13B, BEAN1, DYNC2I1, KLK10, SPAG16, CASD1, PTGS1, ACAA1, SLC30A5, KCNK7, SHMT2,
SNRNP27, MSL3, SLURP1, BORA, ZNF423, NACA, TAS2R13, RPL4, LINC01565, HPGD, BAHCC1, MIR124-1HG, NR2F1, GPATCH8, RGS7, ASIC1, DDX6, QRICH1, PIH1D1, ADCY3, PPM1B, HOXC10, EZH1, NGDN, PSMD10,
ZNF451, PSG5, KIF21B, PEX5, RUBCNL, PGAP1, IRGQ, NCR3, TIMCC, DYNC2H1, MYT1, BAIAP2L2, LORICRIN, PCID2, MT4, NUDT15, PKD1, MPDZ, BMP4, DCAF13, MARCKS, ARL6IP1, LEF1, ERBB4, SAP18,
CLDN18, FGG, B4GALT4, PRKD1, MTREX, VIPR1, ALDH1A2, OFD1, POLR2J, TMEM156, NOTCH4, IRAK1, SLITRK2, PAX5, PLA2G2F, STYXL1, EXOSC8, E4F1, KRT38, MANSC1, UFC1, MYD88, HMGCS1, SCUBE3, VTCN1,
CRCT1, FAT4, TNFAIP2, SERPINB2, SPRY2, FGF7, SUPT20H, SNRNP25, WNT5A, HTR3B, ANO1, COMMD9, BUD31, MZF1, AFAP1, NSUN5P1, RIT2, PPP3CC, NBN, NPEPL1, LCK, PPARD, GADD45B, GHITM, BIRC7,
ZNF506, GPR20, EPN2, RNF19A, CACNB2, KCNJ16, LIPF, CRYGA, TUBGCP3, WDR91, CARS2, UTP18, PARVA, NKAPD1, EMP2, RIMS1, USP39, SRR, ULBP1, DHRS3, SKI, IRF8, RAB40B, POP7, DUSP2,
SLC26A10P, SKP1, POF1B, WNT3, CTNNB1, ATM, ENDOU, DSC1, GPM6B, RMND5A, EIF3H, HNRNPC, FANCC, IFNAR1, EREG, RGS11, MICALL1, NTM, RAMP2, RTF2, TP53BP1, CXXC4, EPHX3, POGLUT2, UNC5C,
TELO2, DMWD, KCMF1, DSG1, TFCP2, PLK3, S100A7, CCR7, SLC15A3, MYCBP2, ENOX1, CLCA2, OR12D2, SCIN, HNF4G, SS18L2, SERHL2, RNF170, FERRY3, GTF2F2, DNAH17, MTMR7
